K562 DISULFIRAM 10NM 24H
Homo sapiens, Enrichr library Sciplex Drug Perturbation Signatures 2025

Set type: genes differentially expressed after treatment with a drug or compound
Resource: https://jaspar.elixir.no/

Up-regulated or higher (498):
ABCC1, ABCC4, ABTB2, ACACA, ACER3, ACSL4, ACTG1, ACTR3C, ADAM10, ADGRE5, ADGRV1, AGAP1, AGFG1, AGO2, AGO3, AHCYL1, AHI1, AKAP10, ANKFY1, ANKHD1-EIF4EBP3, ANKRD23, ANKRD28, ANP32A, AP3D1, APOC1,
ARB2A, ARFGEF1, ARHGAP11B, ARHGAP15, ARHGEF3, ARID3A, ARMC1, ASCC3, ASPM, ATF7IP, ATL2, ATP11B, ATP11C, ATP5MC3, ATP6V0E1, ATP8B2, ATXN7L1, BAZ1B, BBLN, BCL2L1, BCOR, BLVRB, BMP2K, BRCA1, BRK1,
BRWD1, BSG, BUB3, BZW2, CALR, CALU, CANX, CAPN7, CASP9, CBX5, CCDC125, CCDC18, CDC14A, CDC25A, CDC27, CDC37, CDC42BPA, CDC42SE2, CDH12, CDK6, CEP128, CEP192, CEP290, CEP295, CEP57L1,
CEP85, CFAP161, CHCHD2, CHD6, CIP2A, CLASP1, CLCN3, CLNS1A, CLPX, CLSPN, CLTCL1, CMBL, CMSS1, CMTM6, CNKSR3, CNOT1, CNOT6, CNST, COMMD7, COPB1, CPED1, CPPED1, CPQ, CREB1, CREG1,
CSNK1D, CTSB, CUX1, CYB561, DARS1, DARS2, DCAF1, DCAF5, DCAF7, DEK, DEPDC1B, DHX29, DIS3L2, DNAAF9, DNAJC1, DNAJC6, DNMT3B, DNPEP, DOK7, E2F3, EEA1, EEF1A1, EEF2, EEIG2, EGFL7,
EIF2AK3, EIF3B, EIF3I, ELOVL6, ELP3, EML2, ENOSF1, ENPP3, ENSA, EPC1, EPS15L1, ERO1A, ERV3-1, ESRRB, ETF1, EVI5, EXOC4, EZR, FAM168B, FAM178B, FAM3C, FANCI, FBXL13, FBXO31, FBXW7,
FDFT1, FDPS, FER, FHIT, FLNA, FLT1, FSCN1, FUBP1, GALNT11, GALNT5, GGA3, GLB1, GLO1, GMDS, GPR158, GRID1, GSTCD, GSTK1, GTF2E2, HADHA, HBS1L, HDLBP, HERC2, HLA-E, HMGB1,
HMGCS1, HOOK2, HPCAL1, HSP90B1, HYOU1, IBTK, ICE1, ICE2, IGF2BP1, INSIG1, IP6K1, ITGB1, ITGB3BP, JADE1, JAK1, JARID2, JTB, KAT6A, KCNQ5, KCTD20, KDM3B, KDM4B, KDM6A, KHSRP, KIAA0232,
KIAA0319L, KIAA0513, KIFAP3, KIFC3, KLHL20, KNL1, KRT8, KSR1, LARP1, LATS1, LDHD, LDLR, LEPROT, LIAS, LIN28B, LIN9, LMAN1, LMNA, LRBA, LRIG1, LSR, LYN, LYPLA1, LYRM7, MACROH2A1,
MAML2, MAN1A1, MAP3K4, MARCHF1, MARCKSL1, MARK4, MCAM, MCM7, MDK, MED15, MED27, MFSD11, MICAL3, MICU1, MKI67, MLEC, MPP2, MSMO1, MTHFR, MTIF2, MUSK, MVD, MYB, MYLIP, MYO19,
NAA11, NASP, NBAS, NCAPG, NCAPG2, NCKAP1, NCOA1, NDUFAF5, NFAT5, NFE2L1, NIBAN2, NIPBL, NLK, NOL9, NOP56, NR6A1, NRDC, NSD1, NSRP1, NUCB1, NUSAP1, OLA1, OPA3, ORC6, OXSR1,
P2RX1, P4HB, PA2G4, PAICS, PARP1, PARP4, PBK, PBRM1, PCDH9, PCMT1, PCSK6, PDE8A, PDIA6, PFKFB4, PFN1, PHB2, PHIP, PHKA2, PHKB, PHLPP1, PITPNB, PLD3, PLP2, POGLUT3, POLA1,
POLE, POLR2D, POM121, PPM1F, PPP1R9B, PPP2R5E, PPP6R2, PRC1, PRIM1, PRKAR2A, PRKAR2B, PRKCA, PRKCB, PRKDC, PRPF8, PRR11, PSMA5, PSMD1, PSMD13, PSME4, PSMF1, PTBP2, PTK2B, PTMA, PTP4A2,
PUM3, QSER1, RABEP2, RABL6, RALGAPB, RANBP3, RAP1A, RAP2B, RBM28, RBM5, RBMX, RCSD1, RERE, RFX1, RHAG, RLF, RMND5B, RNASEH1, RNF114, RNF214, RNF24, RNF41, RNGTT, RPL11, RPL14,
RPL6, RPL8, RPLP1, RPN1, RPRD1B, RPS3, RPS6, RSRP1, RTN4IP1, SAMD4A, SAPCD2, SASH1, SCAF11, SCAMP2, SEC24A, SEMA4B, SENP5, SEPTIN7, SERBP1, SERPINB1, SET, SHPRH, SHQ1, SIRAL2, SLA2,
SLC10A7, SLC27A4, SLC2A13, SLC38A1, SLC38A2, SLC39A11, SLC6A8, SMAD2, SMC4, SMCHD1, SMYD4, SNF8, SNRNP200, SNX14, SOAT1, SORT1, SPIDR, SRSF4, ST3GAL2, ST6GAL1, STAT3, STAT5B, STAU1, STEAP1B, STIL,
STIM1, STIM2, STON2, STRBP, STX12, SUGP2, SURF4, SYP, TAC4, TALDO1, TANGO2, TARS2, TBC1D5, TCERG1, TENT2, TET3, TFCP2, THOC2, THRB, TIMM50, TIMP1, TMCO1, TMEM158, TMEM165, TMEM63A,
TMPO, TNFAIP8, TNFRSF1A, TNIK, TNPO3, TNRC6A, TOMM40, TOP2B, TP63, TPI1, TRANK1, TRIM27, TRMT10B, TRMT2B, TRNAU1AP, TSPAN5, TTC3, TUBA1B, TUBGCP2, TUT4, TWSG1, TXNDC12, TYW1B, U2SURP, UBA2,
UBE2B, UBE2K, UBN2, UBR3, UBR4, UBR5, UCK2, UPF1, UQCRC1, UQCRC2, USP25, USP34, USP54, VAPB, VAV1, VCL, VCP, VGF, VIM, VPS13D, VPS72, VRK3, WBP11, WDHD1, WDR4,
WDR70, WDR73, XIAP, XPO1, XRRA1, YDJC, YIPF5, ZBTB38, ZCCHC7, ZDHHC14, ZEB2, ZFP36L2, ZMIZ1, ZMYND8, ZNF292, ZNF367, ZNF407, ZNF562, ZNF609, ZNF652, ZNF800, ZNF83, ZNF84

Down-regulated or lower (499):
AAGAB, ABHD2, ABHD3, ACBD3, ADAMTS3, ADD1, AFDN, AGAP3, AGPS, AK1, AKAP9, AMOTL1, ANAPC5, ANK1, ANK3, ANKRD11, ANKRD13C, ANKRD17, ANO10, ANTXR2, AP3B1, API5, ARHGAP12, ARHGEF12, ARID1A,
ARID2, ARID4B, ARL13B, ARL15, ARL5A, ASH1L, ASPH, ATIC, ATP7A, ATXN10, BAZ1A, BCAP29, BCR, BICD1, BMAL2, BMPR1A, BMPR2, BRD4, BRIX1, BTBD7, CA8, CADM2, CAMK2G, CAMKMT, CAPZA2,
CBFA2T2, CCDC137, CCDC88A, CCND3, CCNY, CD2AP, CD55, CDCA2, CDKAL1, CDYL, CEBPZ, CEP170, CERT1, CHCHD3, CHD4, CHD9, CHSY1, CIRSR, CLCN6, CLIC4, CMPK1, CMTM4, COASY, COG5, COTL1,
CPEB1, CR1L, CRADD, CRKL, CRPPA, CSPP1, CSTPP1, CTBP2, CTDSPL, CTSD, CYTH1, DCAF10, DDX17, DDX52, DDX56, DENND1A, DFFA, DGCR2, DHDDS, DIDO1, DIP2A, DLGAP3, DLGAP4, DMD, DNAH8,
DNAJB6, DNAJC8, DNM1, DNMT1, DPH6, DSCAM, DYM, ECPAS, EEF1B2, EEF1D, EGLN1, EIF2S3, EIF4E, EIF4EBP2, EIF4G2, ELAVL1, ELL2, ELOF1, ELOVL5, EML4, EPB41, EPB41L2, EPS15, ERI3, ETNK1,
EXOSC1, EXPH5, EYA3, EZH2, FAF1, FAF2, FAM13A, FAM13B, FAM168A, FAM222B, FARS2, FBXL20, FBXL5, FBXO17, FBXO28, FBXO34, FBXO9, FGF13, FNBP1, FNDC3A, FOXJ3, FOXN2, FOXO3, FOXP1, FUBP3,
GALNTL6, GAPVD1, GATAD2B, GBE1, GDNF, GFPT1, GGA2, GIGYF2, GIPR, GLYR1, GMCL1, GNAQ, GNPDA1, GPATCH4, GPC5, GPHN, GRAP2, GRB2, GRK3, GTF2F2, GTPBP10, H4C8, HBG1, HBG2, HDAC3,
HECTD4, HERC4, HMBOX1, HMGA1, HMGCR, HMOX2, HNRNPF, HNRNPH1, HNRNPR, HNRNPU, HS2ST1, HSP90AB1, HSPA5, HSPA9, HSPB1, HYCC1, IGBP1, IGF2BP3, IGSF1, IMMP2L, INTS6, INTS6L, IQGAP1, ITCH, ITGA5,
ITPR1, JMJD1C, KAT2B, KATNBL1, KDM2A, KIDINS220, KIF13B, KIF1B, KLHDC10, KMT2A, KMT2C, KPNA4, KPNA6, LAMP2, LARP4, LBR, LLGL2, LRRC41, LRRC8B, LRRFIP2, LTBP1, LUC7L, LYRM4, MACC1, MADD,
MAP4K4, MAP7, MAPK1, MARCHF6, MARK3, MBD5, MBNL1, MBTD1, MCM3AP, MCPH1, MCU, MED13L, MEIOB, MEIS2, METAP1D, METTL2A, MFN2, MGA, MINDY2, MMS19, MOSMO, MRPL13, MRTFA, MSI2, MTCL1,
MTFR1, MTMR3, MTMR9, MTPN, MYO16, MYO1D, N4BP2L2, NACC1, NAE1, NALF1, NAPB, NCALD, NCAPD2, NCAPD3, NDRG3, NDUFAF2, NDUFS4, NEDD4L, NEK1, NFIB, NIBAN1, NLRP1, NMT1, NNT, NOL4L,
NPC1, NPEPPS, NPM1, NR2C2, NT5C2, NUDCD3, NUP153, NUP98, ORC4, ORC5, OSBPL6, PACS1, PAN3, PARN, PCED1B, PCNX4, PDCD6IP, PDS5A, PDSS1, PHC3, PHF20, PHGDH, PHTF2, PI4KA, PICALM,
PIF1, PIK3C2A, PKN2, PLBD2, PLCL1, PLEKHA5, POM121C, PPM1E, PPP1R12A, PPP2CB, PRAME, PRIM2, PRKCSH, PROC, PROS1, PRP4K, PRPF31, PRRC2C, PSMD5, PSPC1, PSPH, PTBP3, PTEN, PTGER3, PTH2R,
PTPRA, PUS7, QRSL1, RAB11FIP1, RACK1, RANBP9, RAPGEF2, RARS2, RB1CC1, RBBP4, RBBP5, RBL2, RBM15, RBM26, RBM33, RBPJ, RC3H1, RCC1, RELN, RFWD3, RHOA, RIPOR3, RNASE1, RNF145, RNF217,
RO60, ROCK2, RORA, RPL13A, RPL23A, RPL27A, RPL34, RPL7A, RPL7L1, RPS2, RPS5, RPS6KA3, RPS8, RRAS2, RSBN1L, RSL24D1, RSRC1, RTF1, RUNX1, RUVBL1, S100PBP, SAE1, SAMSN1, SATB2, SCAF4,
SCARB1, SCLT1, SCMH1, SCN9A, SCYL2, SDCCAG8, SDHB, SEC11A, SEC14L1, SEC31A, SEH1L, SETD2, SETD5, SFPQ, SHTN1, SINHCAF, SIPA1L1, SLC1A5, SLC20A2, SLC25A15, SLC25A25, SLC31A1, SLC44A5, SLC7A11, SLC9A1,
SLCO2B1, SMAD3, SMAD5, SMAP2, SMG1, SMYD3, SNRNP40, SNX2, SNX8, SORCS1, SOS1, SPC25, SPPL3, SPRED2, SQSTM1, SRSF10, SSBP3, SSH2, SSR1, ST3GAL3, STAG2, STK40, STXBP5, SUCLG2, SUMF1,
SYNRG, TAF1, TAF15, TASOR2, TBC1D15, TBC1D22B, TBCE, TBL1X, TCAF1, TCF7L2, TENM1, TET1, TEX10, TFDP2, THOC1, TIAM2, TJP1, TM7SF3, TMEM131L, TMEM181, TMEM248, TMEM273, TMEM87A, TMUB1, TNRC6B,
TPR, TPX2, TRA2A, TRAP1, TRIM14, TRIM56, TRPM7, TSC22D2, TTC28, TUSC3, UBA1, UBAP2, UBE2D2, UBE2E3, UBE2G1, UBE2H, UBE2L3, UBE2O, UBR2, UBTF, UCHL5, UPF3B, USP32, USP33, USP37,
USP42, UTP6, VHL, VOPP1, VPS13A, VPS35, VPS54, VTA1, WDR12, WIPF2, WWP2, XRCC5, YEATS2, YIPF4, YLPM1, ZBTB11, ZC3HC1, ZFPM2, ZFYVE16, ZKSCAN1, ZNF394, ZNF804B, ZYG11B, ZZZ3
